Organism: Homo sapiens
Source: Enrichr library RNAseq Automatic GEO Signatures Human
Set type: genes differentially expressed between conditions of a GEO RNA-seq study

Up-regulated or higher (250):
AASS, ABCB4, ABHD4, AC006509.4, AC013461.1, AC131097.4, ADAM10, ADAM22, ADCY6, AEBP1, AKAP1, ANGPTL2, ANKRD13B, ANKRD16, ARL10, ARMC9, ATP1A3, AUTS2, B4GAT1, BACH2, BANK1, BCAT1, BCL7A, BICD1, BLNK,
BPNT1, C10orf71, CAD, CAMK1D, CAMK2B, CAP2, CASKIN2, CBFA2T3, CCDC102A, CCDC187, CCDC188, CD72, CD79A, CD79B, CELSR2, CFAP251, CFAP298, CH17-60O17.6, CIITA, CLEC14A, CR392000.1, CRACR2A, CSPG4P13, CTD-2207O23.3, CTD-2302E22.5,
DAAM1, DCBLD2, DDX60, DLL3, DNAAF5, DNM1P34, DNM1P51, DNMT3L, DPYSL2, DYNC2H1, DYNC2I2, EDC3, EEF2K, ENG, ENPP7P10, EPHB4, ERGIC1, EYA4, F13A1, FADS3, FAIM, FAM30B, FAM30C, FBXW8, FLT4,
FMNL2, FNDC5, FPGS, FTO, GALNT2, GALNT7, GNL3LP1, GPR174, GPR63, GPRIN1, GPSM1, GRID2IP, HDHD2, HECW1, HIVEP2, IARS1, IFT140, IFT81, IGHD, IGHM, IGHV3-32, IGHV6-1, IGHVII-31-1, IGKV1-22, IGKV1-39,
IGKV1D-22, IGKV2-23, IGKV2-24, IGKV2D-23, IGLV5-52, IGSF8, IL9R, INCA1, JPT2, KATNAL1, KCNJ5-AS1, KCNK12, KCTD15, KLHL23, KRI1, LAMA3, LCN10, LCN15, LCN6, LCN8, LDC1P, LEF1, LMBRD2, LPAR5, LRFN2,
LRP5, LRRC56, LYSMD4, MAPKBP1, MBNL3, ME3, MEF2A, MGAT5B, MMP11, MSH6, MTAP, MYBBP1A, MYEF2, NEK8, NIBAN3, NINL, NIPSNAP3B, NOL6, NPM1P25, NRM, NUDT5, OPALIN, P2RX5, PALM, PARP1,
PARP15, PCDHGA11, PCDHGA12, PCDHGB8P, PCDHGC3, PDCD11, PFAS, PFKL, PKIA, PLCB1, PLXNA3, PLXNB2, PNMA8A, POU2AF3, POU3F3, PPP1R14A, PRICKLE4, PROB1, PSD2, PSD3, PTCH1, PTK7, PUS1, QPRT, RAG1,
RAG2, RCSD1, RECQL, RFX3, RFX5, RHPN1, RIOX2, RP11-12J10.3, RP11-216L13.16, RP11-382A20.3, RPAP1, RPP40, RTKN, RTL3, RTN4R, SBK3, SCFD2, SEMA6C, SEPTIN11, SH3PXD2B, SKIC3, SLAIN1, SLC12A7, SLC23A1, SLC29A2,
SLFN11, SNX19, SPACA9, SPIB, STK39, STON1, STRBP, STS, STX2, SYNE3, SYNJ2BP, SYNPO, SYT1, TARS3, TBC1D14, TBC1D19, TBC1D4, TCF3, TCL1B, TCTN1, TERF2, THBS3, TMED6, TMEM121, TMEM221,
TMEM43, TOP2B, TRAF3IP2, TSLIG3B, TTC24, TWNK, UHRF1, URB1, USP43, VAT1L, VAV2, VPREB1, VPS13D, VPS36, VSIG10, WDR19, WDR27, ZDHHC8, ZHX2, ZNF512, ZNF70, ZNF711, ZNF771, ZSCAN12, ZSCAN23

Down-regulated or lower (250):
ABCA5, ABHD5, ACSL1, ADGRA2, ADIPOR1, AGAP3, AGPAT3, AHSP, ALAS1, AMIGO2, APOE, ASGR2, ATP6V0A1, B3GNT5, BAG3, BIN2, BLOC1S2, BLVRB, BNIP3L, BPGM, BPI, BRI3, C1orf116, C1R, C5orf58,
CA1, CA2, CAMK1, CARD14, CASS4, CCL5, CCN1, CD37, CD63, CDC42EP3, CDC42EP4, CEBPB, CHRFAM7A, CHRNA7, CILP2, CITED2, CITED4, CKB, CLEC4G, COL11A1, COL1A1, COL2A1, COL3A1, COL4A1, COL9A2,
CR1L, CREG1, CRYAB, CSF2RA, CSF3R, CTSD, CTSG, CXCL8, DDAH1, DEDD2, DEGS1, DMTN, DMXL2, DNAJA4, DOK2, DUSP6, DYNLT5, EDNRB, EIF1AD, ELF3, ELL2, EPOR, FAM110B, FAM209B, FCGR1CP,
FCGR2A, FCGRT, FGFR1, FNDC3B, FUCA2, GABARAP, GABARAPL1, GCHFR, GDF15, GFI1, GPBAR1, GPCPD1, GPNMB, GPR84, GPR88, GRAMD1B, GSKIP, HAVCR2, HBA1, HBA2, HBB, HBD, HBG2, HBM, HCAR2,
HCAR3, HEBP2, HEY1, HSPA1A, HSPA6, ICAM1, ICAM3, ID2, IER3, IFITM10, IFNGR1, IGFBP5, IL31RA, INAVA, ING2, ITGAX, JAG1, JDP2, LAMB1, LAMB3, LASP1NB, LCP2, LEPROT, LGALS12, LIF,
LLNLF-173C4.2, LOXL1, MAP3K8, MAPRE3, MGME1, MIMS2, MIR1199, MMP19, MSR1, MXD1, MXI1, NAMPT, NATD1, NCF2, NDFIP1, NEDD9, NOCT, NPEPL1, NRBF2, NUAK1, OBSL1, OCIAD2, OPLAH, PCBD1, PDLIM7,
PDXK, PDZK1IP1, PERP, PIM1, PLA2G15, PLAGL2, PLAUR, PLEK, PLEKHF1, PLEKHO2, PPIF, PRSS36, PSEN2, PTGFRN, PTMS, PTPN12, PTPN7, PYGL, QSOX1, RAB20, RAB3D, RAB3IL1, RAB5IF, RAB8B, RABGEF1,
RAP1GAP, RASD2, RGS10, RIN2, RNASE1, ROR2, RP11-295K3.1, RP9P, RRAGD, RTN2, S1PR3, SAMSN1, SAT1, SCAMP5, SEMA6B, SERPINB6, SESN2, SFN, SGSH, SHB, SIAH2, SLA2, SLC15A4, SLC25A37, SLC26A11,
SLC4A1, SLC6A6, SMAD6, SMIM10, SMIM35, SMOX, SNN, SNX18, SNX9, SRXN1, STAT3, STBD1, STK17A, STOM, STX11, STXBP2, TBX2, TESC, TFE3, TGFBR1, TIMP4, TM4SF1, TMEM11, TMEM127, TMEM150B,
TMEM59, TNFAIP8, TNFRSF10B, TNFRSF12A, TNFRSF14, TNFSF12-TNFSF13, TNN, TOM1, TOR1AIP1, TSPAN16, TSPO2, TTC38, UGCG, ULK4P3, UNC5B, UPP1, VASP, VCF1, VEGFA, VSIG10L, VSIR, ZC3H12A, ZFYVE28, ZNF14, ZNF821

Gene list: Direct Precursor Origin Switched GSE132396 1
Study: GSE132396
